CPC014 HT29 6H-ei-156-10.0
Homo sapiens, Enrichr library LINCS L1000 Chem Pert

Set type: genes differentially expressed after treatment with a drug or compound
Resource: https://clue.io/

Up-regulated or higher (58):
AP2B1, APAF1, APOA1, ARHGAP19, ARHGAP22, ATOSB, BAZ2A, BCL6, C21orf91, C6orf120, CASQ2, COCH, CYP1A2, DECR2, DKFZP434A062, DOCK6, EID1, FAM234B, FZD9, GNG5, GRK6, HTR5A, IGF2R, IGFALS, INF2,
INO80B, IPPK, IQGAP1, ITIH4, KCNQ2, KCTD7, KDM5B, KLHL27, LHCGR, LIG3, MSX1, NAP1L1, NEU2, NOS2, NOTCH2, NR3C1, OSBPL7, PHC1, PLA2G2E, PLXNB2, PRAMEF11, PRDM16, PROM1, PTMA, SHTN1,
STC1, TANK, TBC1D1, TCF12, TG, TMEM156, TP53AIP1, ZBTB24

Down-regulated or lower (127):
YJU2, P4HTM, BAD, PSME2, CARMIL1, DEPDC5, CD84, DCAF8, ASIC2, PSMD2, AMDHD2, FKBP4, GOSR2, ICAM3, MAP3K4, ADSL, CALU, COPS7A, AUH, DNAJC1, HEBP1, KLHL21, CTSD, ADAM11, COL9A2,
SKIC2, ESS2, AURKA, DAXX, EXOC3, NPRL2, GNA12, TWF2, ICAM1, HSPH1, CACNA1I, ANKRD55, ARPC2, DPP6, CHIC2, CADM4, ZNF586, JADE2, CREB3L1, ABHD2, SESN1, G3BP1, CALCA, AICDA, CCL5,
ADAMTS7, NALF2, CASP3, STAT3, CYP27B1, GNAS, AKAP13, SPAG7, HKDC1, ADH7, ATP5MJ, TOMM70, CYLD, HTR3B, ALOX5AP, DAG1, CACNB1, KIF14, A1CF, CCHCR1, SH3BP5, GJB1, CALM1, HNRNPH2, ANGPTL2,
ARHGAP44, APPBP2, PLAAT1, ABCA6, GOLGA2, FHL2, CEP83, AP1M2, SMNDC1, ATG9A, CAMK1G, ELAC1, MNAT1, RAB3GAP1, C12orf43, HDAC6, EGFR, ASMT, PLCB3, ABCF1, FLOT1, EED, PLSCR3, COPZ2, ALX3,
ARID5B, HS3ST1, BTC, CRYZ, CNOT4, CCN2, HROB, CYRIA, PRKAR1B, LIPA, USP14, STAT5B, MELK, CCNT2, DLEC1, FGFR2, ACAT1, PSMD10, ABCA5, HLTF, ATXN7L1, CA4, HAS1, TMCO1, FERMT2,
LPGAT1, ALOX12
